CPC006 MCF7 6H-pkcbeta inhibitor-10.0
Homo sapiens, Enrichr library LINCS L1000 Chem Pert

Set type: genes differentially expressed after treatment with a drug or compound
Resource: https://clue.io/

Up-regulated or higher (23):
CDC45 PIP CASKIN2 HSPA1L ITPR1 OGT IPO7 CCND2 CPD CEP76 CCDC30 PLCE1 P4HA2 CYP2E1 SLC27A3 CEND1 PMS2P5 PIP4K2A ALOX5AP IMPG1 NPR1 RAD50 IFNGR1

Down-regulated or lower (15):
ACSBG1, ALDH1A2, ATXN7L1, BABAM2, BTBD7, CCL18, CNOT8, CYP3A43, FDFT1, FERMT2, GRAMD1C, H3C11, MAMLD1, RAC2, RRN3
